CIR1
Homo sapiens, CM4AI KOLF21J CRISPRi Gene Perturbation Atlas, Harmonizome

Up-regulated genes (242):
CSPG4 CFAP184 PI15 ZCCHC12 ASB15 MYL10 DAND5 G6PC1 CALR3 PLA2G4D COL6A1 FBXO39 KLHL41 FER1L6 ESRP2 GP1BB PRB4 KLK11 GNG8 PANK1 SPHK1 BFAR NAA11 CATSPERD MAGEC3
IL5 NOX1 SLC35A5 ZNF470 SLC46A2 KLRF2 TMX1 CFAP92 ACR PCDHGA12 MMP19 EPHA10 CCNL2 ZFHX3 EPPIN FOXE3 NFIA UGT2B4 GJA4 BAIAP3 MARF1 PTBP1 ZNF705A MAGEB17 GCSAML
PNMA5 C8orf89 AGTR1 PAX7 SLC46A3 HEY2 BANF2 OLIG1 GNAI1 P2RX1 DAZL GRM1 C1QL2 PRKCB RENBP ADAD2 OR52P1 DDB2 TRMT10B SH3D19 S100A1 OSGIN1 ODF1 DNAJC12 NLRP3
TRIM40 NR2F6 SLC16A8 SHISA3 NTHL1 ZNF835 DNAJC5G GRK1 MRGBP C3orf62 HUS1B CD48 SLCO2B1 GJA9 MFAP4 PI16 NYX GALR3 CELF6 FAM131C ADAM29 ABCG5 UBE2U ISLR2 LOC102724877
ARMC12 MS4A15 TMPRSS13 FNTB KRT83 KIAA1217 FAM177B GHRH SMIM28 IL17A RGS3 HTR4 NPM2 SRD5A2 SMIM17 ZNF180 ZNF267 PRSS21 TTC36 MROH6 MEDAG CDH17 MAGED4 TAS1R1 ABCA12
BRINP3 SCIMP CSF1R TRIM31 LRRN4CL KLK10 CARNS1 CD3E DUXB CLCA1 HJV DUOXA1 INHBB CA7 HAS2 DNER MUC12 CCDC38 CFAP65 SAV1 SPMIP9 SPDYE6 ARHGAP20 CD22 SRL
SERPINA6 RAE1 PROC SLC5A5 GPR37L1 SIX1 CD27 GATA1 LRRC73 LRRD1 CFAP126 NXPH3 RNFT1 RAMACL ARID4B MAPK9 FOXD4L1 LPCAT2 IL6 ZWILCH GPR12 SLC22A14 REELD1 CCDC137 TAS2R46
POGLUT2 BMX H2BC3 HNF4A PCDHGB7 FAM167B PDE6C PRTN3 HEATR9 ACSM5 TSKS TAS2R13 LRRIQ3 TEX53 NIPBL C1GALT1C1L FGF7 RINL OR6F1 H2BC1 HK3 PLK3 PCDH8 CDH22 KIAA1328
MAG AGR3 PACS1 TOMM70 SLC12A5 ZMYM4 ABCA4 SLC39A6 CACNA1H ZPLD1 PDYN ALDH8A1 POU3F2 GZMM ZNF704 MIP GOLGA6B C2orf66 CARMIL3 AIRE BHLHE40 SPMAP2L ANGPT4 C2orf78 ABCA6
TNFSF13B HAPSTR2 NFASC RFX6 VN1R1 ACTR6 MAML3 AQP11 PCDHB6 MS4A4A KIAA1755 C22orf39 ZAR1 FAM24B PF4V1 SYT15 LIF
